Organism: Homo sapiens
Source: Enrichr library LINCS L1000 Chem Pert
Set type: genes differentially expressed after treatment with a drug or compound
Resource: https://clue.io/

Up-regulated or higher (56):
- AKAP13 (A-kinase anchoring protein 13)
- ANXA2P2 (annexin A2 pseudogene 2)
- APOE (apolipoprotein E)
- ARHGAP6 (Rho GTPase activating protein 6)
- ARID1A (AT-rich interaction domain 1A)
- ATAD2 (ATPase family AAA domain containing 2)
- ATXN2L (ataxin 2 like)
- CA4 (carbonic anhydrase 4)
- CAPN10 (calpain 10)
- CCL25 (C-C motif chemokine ligand 25)
- CCR1 (C-C motif chemokine receptor 1)
- CDC14A (cell division cycle 14A)
- CEP76 (centrosomal protein 76)
- CLEC4A (C-type lectin domain family 4 member A)
- CLN3 (CLN3 lysosomal/endosomal transmembrane protein, battenin)
- COPS7B (COP9 signalosome subunit 7B)
- CTNNAL1 (catenin alpha like 1)
- CYSLTR2 (cysteinyl leukotriene receptor 2)
- DCAF11 (DDB1 and CUL4 associated factor 11)
- DDR2 (discoidin domain receptor tyrosine kinase 2)
- DKK3 (dickkopf Wnt signaling pathway inhibitor 3)
- DR1 (down-regulator of transcription 1)
- DTX2 (deltex E3 ubiquitin ligase 2)
- ENTREP3 (endosomal transmembrane epsin interactor 3)
- ERG28 (ergosterol biosynthesis 28 homolog)
- FAM182B (family with sequence similarity 182 member B)
- GBE1 (1,4-alpha-glucan branching enzyme 1)
- GET3 (guided entry of tail-anchored proteins factor 3, ATPase)
- GNAI3 (G protein subunit alpha i3)
- GRIK1 (glutamate ionotropic receptor kainate type subunit 1)
- HDAC6 (histone deacetylase 6)
- HDGFL3 (HDGF like 3)
- IFNW1 (interferon omega 1)
- ITGB5 (integrin subunit beta 5)
- ITGB6 (integrin subunit beta 6)
- MFNG (MFNG O-fucosylpeptide 3-beta-N-acetylglucosaminyltransferase)
- MOCS2 (molybdenum cofactor synthesis 2)
- MTMR1 (myotubularin related protein 1)
- NAV2 (neuron navigator 2)
- NOS3 (nitric oxide synthase 3)
- NPM1 (nucleophosmin 1)
- PTK2B (protein tyrosine kinase 2 beta)
- RABL6 (RAB, member RAS oncogene family like 6)
- RTN3 (reticulon 3)
- SLC27A3 (solute carrier family 27 member 3)
- SMC1A (structural maintenance of chromosomes 1A)
- TBC1D31 (TBC1 domain family member 31)
- TCP11L1 (t-complex 11 like 1)
- TM9SF1 (transmembrane 9 superfamily member 1)
- VAV3 (vav guanine nucleotide exchange factor 3)
- XK (X-linked Kx blood group antigen, Kell and VPS13A binding protein)
- ZNF93 (zinc finger protein 93)
- ZNRF4 (zinc and ring finger 4)
- ZRSR2 (zinc finger CCCH-type, RNA binding motif and serine/arginine rich 2)
- ZSCAN12 (zinc finger and SCAN domain containing 12)
- ZYX (zyxin)

Down-regulated or lower (35):
CENPC, TMEM109, LHX2, SPEN, HOXA10, EED, CDC16, CDKN2A, AQP1, CSNK1A1, NCK2, CCL8, CD84, RXYLT1, HLA-DMA, AIM2, DYNLL1, LAMP5, KDELR2, EML3, DSG2, COBLL1, BATF, GPRC5B, C2,
FKBP4, MELK, CBX8, TIMM9, ABCG1, DPP6, NAXD, LPGAT1, RFX5, ATN1

Set: CPC006 PC3 6H-tgx-115-160.0
